Gene set: Trametinib (DMSO_NCI-H23
Species: Homo sapiens
Database: Harmonizome dataset Tahoe Therapeutics Tahoe 100M Perturbation Atlas
Description: Trametinib (DMSO perturbation in NCI-H23 cell line (Tahoe Therapeutics)
Set type: drug perturbation
Association: gene-drug perturbation associations by differential expression of gene following drug perturbation
Measurement: gene expression by RNA-seq

Increased expression (100):
RAD51B, PDE10A, PABPC1, WWOX, ANKRD36, EIF2AK2, IMMP2L, ADAR, EEF1A1, PDE4D, PRELID2, MED13L, ANKRD36B, MBNL2, PCLO, TOP2A, IGF1R, BMP5, SMYD3, ITPR2, CEP250, ZBTB20, BABAM2, RNF213, APOLD1,
CENPF, CBX5, OGA, HNRNPA1, ARRDC3, EXOC4, ENO1, KMT2E, ROBO1, N4BP2L2, STAT3, PCBP2, ANKRD36C, WDPCP, ERC1, LPP, BCAS3, MACROD2, ZNF292, BBX, SPIDR, IFI6, PALS1, ADARB2, ANKS1B,
ATG10, GPRC5A, UTRN, EIF4B, BBS9, CEP70, HNRNPA2B1, MDM2, CUL4B, SSH2, COL5A2, WSB1, HNRNPA3, KTN1, SDK1, ATXN1, EEF2, DSPP, SNAP25, PHF21A, FAM13A, XPO1, LMNA, TMTC2, TANC2,
CDK19, KIF13A, ZBTB10, TENM3, ELF2, EXOC6B, MSI2, PHF3, MYL6, HUWE1, AEBP2, PDE4B, PREPL, PCMTD2, PRKD1, FER, CEP192, BASP1, GRID2, TAS2R14, MTERF1, CEP112, UBE2H, PRKN, CHD3

Decreased expression (100):
AKAP12, GAPDH, TFPI2, EGR1, THSD4, MCL1, GRAMD1B, HSPA5, ITGB1, TMSB10, KPNA4, ERRFI1, ACTG1, SMURF2, YBX3, SLC4A7, RAB7A, ARPC2, EXT1, MYL12B, TM4SF1, SPRED2, MARCHF4, VIM, NABP1,
STC1, SRGAP1, FMNL2, PTPN12, NF1, JMJD1C, PHLDA1, CDK17, ACTN1, ELL2, POLR2A, ITGA2, KRT18, PHLDB2, NIPBL, CCT4, LOC102724023, PITPNC1, AFF3, CAP1, MORF4L2, POTEF, PFN1, MYL12A, VMP1,
DOCK5, HMGA2, GNB1, BZW1, IGF2BP3, EIF4A1, MCTP1, ZSWIM6, NFAT5, NTSR1, SHANK2, E2F3, GNAI3, ZFAND3, MTHFD1L, HERC4, KCNMA1, EIF4G3, LMAN1, YWHAZ, RRM2, CAPZA1, RPLP1, ASH1L, OSMR,
VCL, MMP12, RICTOR, CDCP1, CCND1, SRPK1, ATP13A3, RTN4, WNT2B, YWHAB, ATP11A, WWTR1, IPO7, UBC, SETX, NT5E, COPA, IGF2, DDX5, DNAJA1, STK4, MACF1, SLC38A1, IER3, ASAP1
